Organism: Homo sapiens
Source: Enrichr library LINCS L1000 Chem Pert
Set type: genes differentially expressed after treatment with a drug or compound
Resource: https://clue.io/

Up-regulated or higher (30):
- CYB5B (cytochrome b5 type B)
- ARHGAP35 (Rho GTPase activating protein 35)
- APOE (apolipoprotein E)
- C2orf72 (chromosome 2 open reading frame 72)
- PTGDR (prostaglandin D2 receptor)
- DKK3 (dickkopf Wnt signaling pathway inhibitor 3)
- CHD8 (chromodomain helicase DNA binding protein 8)
- VPS26C (VPS26 endosomal protein sorting factor C)
- GPR22 (G protein-coupled receptor 22)
- NPAT (nuclear protein, coactivator of histone transcription)
- ZNF148 (zinc finger protein 148)
- ENDOU (endonuclease, poly(U) specific)
- DNAJC6 (DnaJ heat shock protein family (Hsp40) member C6)
- ATP5F1D (ATP synthase F1 subunit delta)
- ATG3 (autophagy related 3)
- ITGBL1 (integrin subunit beta like 1)
- PRR5 (proline rich 5)
- MRPL24 (mitochondrial ribosomal protein L24)
- PGAM1 (phosphoglycerate mutase 1)
- SNHG20 (small nucleolar RNA host gene 20)
- L1CAM (L1 cell adhesion molecule)
- HUS1 (HUS1 checkpoint clamp component)
- HEMK1 (HemK methyltransferase 1, mitochondrial release factors N(5)-glutamine)
- NPAS1 (neuronal PAS domain protein 1)
- DDB2 (damage specific DNA binding protein 2)
- CAPN10 (calpain 10)
- ISYNA1 (inositol-3-phosphate synthase 1)
- DR1 (down-regulator of transcription 1)
- RAD50 (RAD50 double strand break repair protein)
- LSM14A (LSM14A mRNA processing body assembly factor)

Down-regulated or lower (20):
- ABCC6 (ATP binding cassette subfamily C member 6)
- ABCD1 (ATP binding cassette subfamily D member 1)
- AKAP17A (A-kinase anchoring protein 17A)
- ANKRD36BP2 (ankyrin repeat domain 36B pseudogene 2)
- AP3S2 (adaptor related protein complex 3 subunit sigma 2)
- BBS4 (Bardet-Biedl syndrome 4)
- BMAL1 (basic helix-loop-helix ARNT like 1)
- C2CD2 (C2 calcium dependent domain containing 2)
- CDC16 (cell division cycle 16)
- CDKL5 (cyclin dependent kinase like 5)
- CGGBP1 (CGG triplet repeat binding protein 1)
- CMA1 (chymase 1)
- DDOST (dolichyl-diphosphooligosaccharide--protein glycosyltransferase non-catalytic subunit)
- DENND3 (DENN domain containing 3)
- ERAP1 (endoplasmic reticulum aminopeptidase 1)
- EXOSC5 (exosome component 5)
- INPP1 (inositol polyphosphate-1-phosphatase)
- NRIP1 (nuclear receptor interacting protein 1)
- PGRMC1 (progesterone receptor membrane component 1)
- PIN1 (peptidylprolyl cis/trans isomerase, NIMA-interacting 1)

Gene set: CPC006 MCF7 24H-thioridazine hydrochloride-10.0
